# piroxicam-2089

Organism: Homo sapiens
Source: Harmonizome dataset CMAP Signatures of Differentially Expressed Genes for Small Molecules
Set type: small molecule perturbation
Association: gene-small molecule associations by differential expression of gene following small molecule perturbation
Measurement: gene expression by microarray

Increased expression (100):
GSTA1 S100A11 PHF2 NEK1 ZBTB20 NKX3-2 TBX19 TRIM23 OASL DEPTOR PEG3 MYO1F HSF2 GK MIS18BP1 SULT1A2 LPAR3 SNPH ADTRP MFSD6 RAB28 CYP2J2 HOOK1 HPCAL4 PRKAR2A
GIT1 CASP2 TBCD CNOT4 ITPR2 STRN3 PIK3R1 DHRS9 ZNF446 SIKE1 CXCL5 REST MEF2A MAPK8IP3 TMPO PKP3 SMG1 RPS4Y1 MFAP3L PIGC NR2F2 SLC30A1 CASP1 TAT APLP2
KLK10 HIPK3 TEDC2 TRIM14 CDK9 SWAP70 VPS41 EMP1 BAZ1B ZNF232 RPH3AL SDC3 MXD4 STX16 CYLD ZBTB43 DAPK3 ZBTB22 PARVA CALM1 KDM8 WDR4 SPAST ZNF442 TLR2
WASF3 MYLK MMP9 ATXN7L3B DCAF4 QKI GABRB2 ATP13A3 SPATA6 IL6ST RARS1 SLC7A7 IL15 ENTR1 DNAL4 SYCP2 DCAF13 ALDH6A1 SUGP1 LDB1 CFHR4 KIRREL1 OPCML PDE5A PHF3

Decreased expression (98):
- AAAS (aladin WD repeat nucleoporin)
- ACKR3 (atypical chemokine receptor 3)
- ANKZF1 (ankyrin repeat and zinc finger peptidyl tRNA hydrolase 1)
- ARID3B (AT-rich interaction domain 3B)
- ARMC6 (armadillo repeat containing 6)
- ATP13A2 (ATPase cation transporting 13A2)
- AXIN1 (axin 1)
- BAHD1 (bromo adjacent homology domain containing 1)
- BGLAP (bone gamma-carboxyglutamate protein)
- BICRA (BRD4 interacting chromatin remodeling complex associated protein)
- BNC1 (basonuclin zinc finger protein 1)
- C1orf105 (chromosome 1 open reading frame 105)
- CAND2 (cullin associated and neddylation dissociated 2 (putative))
- CNTNAP1 (contactin associated protein 1)
- CYP1A1 (cytochrome P450 family 1 subfamily A member 1)
- DDX54 (DEAD-box helicase 54)
- DUSP8 (dual specificity phosphatase 8)
- ETAA1 (ETAA1 activator of ATR kinase)
- FA2H (fatty acid 2-hydroxylase)
- FAM174C (family with sequence similarity 174 member C)
- FAM184A (family with sequence similarity 184 member A)
- FAM53B (family with sequence similarity 53 member B)
- FGGY (FGGY carbohydrate kinase domain containing)
- FZD8 (frizzled class receptor 8)
- GALK1 (galactokinase 1)
- GCHFR (GTP cyclohydrolase I feedback regulator)
- GMIP (GEM interacting protein)
- HIRA (histone cell cycle regulator)
- HOXC10 (homeobox C10)
- HYAL2 (hyaluronidase 2)
- IL17RA (interleukin 17 receptor A)
- IRF2BP1 (interferon regulatory factor 2 binding protein 1)
- ITPKC (inositol-trisphosphate 3-kinase C)
- KDM4D (lysine demethylase 4D)
- KLHL3 (kelch like family member 3)
- KRT4 (keratin 4)
- KRT8P12 (keratin 8 pseudogene 12)
- MAP3K20 (mitogen-activated protein kinase kinase kinase 20)
- MB (myoglobin)
- MPI (mannose phosphate isomerase)
- MRPS34 (mitochondrial ribosomal protein S34)
- MTG1 (mitochondrial ribosome associated GTPase 1)
- NAPG (NSF attachment protein gamma)
- NECTIN2 (nectin cell adhesion molecule 2)
- NOP2 (NOP2 nucleolar protein)
- NPFFR1 (neuropeptide FF receptor 1)
- NPR3 (natriuretic peptide receptor 3)
- NUDT11 (nudix hydrolase 11)
- NUP62CL (nucleoporin 62 C-terminal like)
- OSMR (oncostatin M receptor)
- PC (pyruvate carboxylase)
- PHC1 (polyhomeotic homolog 1)
- PLCB3 (phospholipase C beta 3)
- PLEKHG6 (pleckstrin homology and RhoGEF domain containing G6)
- POMT2 (protein O-mannosyltransferase 2)
- PPBP (pro-platelet basic protein)
- PRICKLE3 (prickle planar cell polarity protein 3)
- PTDSS2 (phosphatidylserine synthase 2)
- PTGES2 (prostaglandin E synthase 2)
- PTPRE (protein tyrosine phosphatase receptor type E)
- RCBTB2 (RCC1 and BTB domain containing protein 2)
- RECQL4 (RecQ like helicase 4)
- RELB (RELB proto-oncogene, NF-kB subunit)
- RGP1 (RGP1 partner of RAB6A GEF complex)
- RIN1 (Ras and Rab interactor 1)
- RMND1 (required for meiotic nuclear division 1 homolog)
- ROBO3 (roundabout guidance receptor 3)
- RPP25 (ribonuclease P/MRP subunit p25)
- RUSC2 (RUN and SH3 domain containing 2)
- SAMD9 (sterile alpha motif domain containing 9)
- SEC14L2 (SEC14 like lipid binding 2)
- SERPINB2 (serpin family B member 2)
- SLC17A5 (solute carrier family 17 member 5)
- SLC20A2 (solute carrier family 20 member 2)
- SLC25A10 (solute carrier family 25 member 10)
- SLC35H1 (solute carrier family 35 member H1)
- SLC37A1 (solute carrier family 37 member 1)
- SLC39A7 (solute carrier family 39 member 7)
- STAG3 (STAG3 cohesin complex component)
- STARD13 (StAR related lipid transfer domain containing 13)
- STEEP1 (STING1 ER exit protein 1)
- TCN1 (transcobalamin 1)
- TESK1 (testis associated actin remodelling kinase 1)
- TOR4A (torsin family 4 member A)
- TRPC4AP (transient receptor potential cation channel subfamily C member 4 associated protein)
- TUBA3C (tubulin alpha 3c)
- TUBB2B (tubulin beta 2B class IIb)
- TXLNG (taxilin gamma)
- USB1 (U6 snRNA biogenesis phosphodiesterase 1)
- USP5 (ubiquitin specific peptidase 5)
- WNT10B (Wnt family member 10B)
- XRCC1 (X-ray repair cross complementing 1)
- XYLT2 (xylosyltransferase 2)
- ZNF215 (zinc finger protein 215)
- ZNF32 (zinc finger protein 32)
- ZNF408 (zinc finger protein 408)
- ZNF85 (zinc finger protein 85)
- ZNF862 (zinc finger protein 862)
